P2RY6 knockdown 96h PC3
Homo sapiens, Enrichr library L1000 Kinase and GPCR Perturbations

Set type: genes differentially expressed after knockdown, knockout, mutation or overexpression of the named gene
Resource: https://clue.io/

Up-regulated or higher (300):
ABCA6, ABL1, ACAT1, ADAM3A, ADISSP, ADRA1A, ADRA1B, ADRA1D, AGBL3, AKIP1, ALDOAP2, ALDOC, ANK2, ANKRD36BP2, AP3B2, AP5Z1, APTX, ARID3A, ARID5B, ART3, ASCL3, ASIC3, ATOSB, ATP2B3, AVPR2,
BCORL1, BLCAP, BPI, BRDT, BTNL2, BTRC, C1orf116, CA5B, CABP2, CACNA2D1, CACNG3, CADM1, CAMK2A, CBLB, CCKAR, CCZ1, CDK17, CDK7, CDKL2, CDON, CDX4, CDY1, CELF1, CHD2, CHEK2,
CHRM4, CINP, CIRSR, CLEC16A, CNGB1, COQ8B, CRLF2, CRX, CSN2, CYB5R3, CYBB, DAXX, DCAF6, DDR1-DT, DGCR6L, DHX16, DLX4, DLX6, DNAI2, DNAJC28, DNAJC7, DRAP1, DRD3, DUSP21, EIF2S2,
EPHA3, EPM2A, ESRRB, ETV2, F11, FAM13C, FANCE, FAS, FBP2, FDPS, FGF20, FGF8, FLJ22184, FOXB1, FOXD3, FOXG1, FSCN2, FSCN3, GABRB3, GABRG3, GALR2, GBX1, GEM, GFOD3P, GH2,
GJA8, GLRA1, GNG13, GNRH1, GP6, GPR4, GPR50, GPR75, GPRIN2, GSDMB, GUCY1A2, GYPE, H2AC18, H2AP, H2BC14, H4C6, HAUS7, HCFC1R1, HCRTR1, HES2, HEYL, HIPK2, HPSE, HRAS, HTR7P1,
IGKV4-1, IKZF2, IL11, IL2, IL3, IL36A, IL3RA, IP6K1, IPO7, ITCH, JAG1, JCHAIN, KCNA1, KCNA3, KCNB2, KCNK13, KCNQ2, KDM3A, KDM5A, KHDRBS2, KIF24, KIF25, KIR2DL3, KIR2DS4, KIR3DL1,
KLK14, KNL1, KRT35, LCP1, LDLR, LIMS2, LIMS3, LINC00837, LOC100131298, LOC100170939, LOC389906, LTA4H, LYPD3, MAP3K20, MAPK8IP3, MC3R, MDFI, ME2, MELTF, MICB, MICOS10P1, MKRN7P, MLLT1, MORC1, MPIG6B,
MUSK, MYO7B, MYT1, NCR2, NDEL1, NDST1, NEURL1, NKX2-5, NOSIP, NOVA2, NPAS1, NPHP1, NR2E3, NTN1, NUDCD3, OLAH, OPRD1, OR2H2, OR7A10, PAQR5, PCDHGA1, PDE6A, PDGFD, PDPN, PGK2,
PHF21A, PHGDH, PIP5K1C, PKD2L2, PKN2, PLA2G2E, PLEKHA1, PLXNB2, POU3F3, POU3F4, POU4F3, PPFIBP2, PPME1, PPP1R37, PRDM10, PRKCE, PTGIR, RAE1, RBFOX2, RBMY2FP, REPS2, ROBO3, RPL10, RPL13, RPL24,
RPP38, RXFP3, RYBP, SARDH, SEC14L3, SHH, SIGLEC5, SIGLEC8, SLC52A1, SLC6A13, SMAD7, SMIM14, SNCA, SNTG2, SNX13, SNX15, SOHLH2, SOX14, SP100, SPATA1, SQSTM1, SRPK1, ST8SIA2, STAG2, STXBP5L,
SV2B, SYN1, TAF5, TAS2R3, TBR1, TBX6, TCP10L3, TESPA1, TEX13A, TFAP2A, TFE3, THAP3, THAP9, THRA, TMBIM6, TMEM143, TMOD2, TNNI3K, TNP2, TP53AIP1, TP63, TPP2, TPSD1, TRAF3IP2, TRAFD1,
TRAM2, TRMT112, TRPC4, TRPM6, TSR1, TUB, UBAP2L, UCP3, UNC45A, WDR25, WDR45, WNT1, WRNIP1, XCR1, ZFP36, ZMAT4, ZMYND10, ZNF205-AS1, ZNF221, ZNF224, ZNF280A, ZNF440, ZNF451, ZNF701, ZXDB

Down-regulated or lower (300):
ABCG4, ACTR1B, ADAM20, ADAMTS3, ADGRE1, AHCYL1, AK4, AKT2, ALKBH4, ALOX12B, ANAPC13, ANKRD7, AP4S1, APH1B, ARL15, ASIC1, ATAT1, ATF6B, ATF7, ATP7B, ATP9B, B4GALNT1, BECN1, BHMT2, BRCA1,
BTBD7, BUB1, C2orf72, C3orf52, CANT1, CASP8AP2, CCDC181, CCDC22, CCNA2, CCNT2, CCT8L2, CD28, CD37, CDC42EP4, CFAP70, CHCHD3, CIC, CLTC, CNOT9, COG2, COIL, COQ2, COX16, CPSF1, CRB1,
CREG1, CRYBB2P1, CRYZ, CSPG4, DBP, DCAF1, DDR1, DDX39A, DENND5B, DEPDC1, DHX29, DNPEP, DPF1, DPP6, DPYSL4, DUS4L, DUSP13B, DZIP3, EBP, EEF1A1, EEF1AKMT3, EEF1G, EIF4H, EP300, ERBIN,
EWSR1, EXOSC9, FAM120A, FANCA, FANCI, FASTKD2, FGF17, FN3K, FNTB, FRMD4A, FUT5, GGPS1, GINS2, GIPR, GLB1, GML, GOLGA1, GOLGA2, GOLGA5, GSDME, GSTT1, GUF1, HCG26, HEATR1, HECTD4,
HKDC1, HLCS, HNRNPA0, HOXC5, HPRT1, HYAL4, ICMT, IFNA7, IL36RN, INSL4, INTS3, INTS7, IPO8, IQSEC1, IRS4, KBTBD4, KCNA4, KCTD2, KDM5B, KLF17P1, KLHDC8A, KRABD4, LAMA1, LAMA5, LBR,
LCE2B, LEPROTL1, LIG4, LILRA1, LIMD1, LINC00328, LINC00474, LRCH4, LRPPRC, LY6G5C, LYRM2, MAN2B1, MAP1A, MAP3K9, MAP6D1, MAPKAPK5, MCM3, MDC1, MDM2, MGAT4A, MIS18A, MOCS3, MROH9, MRPS16, MSH3,
MT1F, MTERF3, MTMR1, MYF6, N4BP2L2-IT2, NAALADL1, NDUFA3, NFATC1, NIF3L1, NIPA2, NOL12, NOS3, NOTCH2, NOTCH2NLA, NPHP4, NR1H2, NTAQ1, NUFIP1, NUP205, NUP85, OGG1, OR1E1, OSGIN2, PAPOLG, PAPPA,
PARP1, PCDHB13, PCNA, PIGK, PIGP, PIK3R4, PLSCR3, POLD1, POLQ, POLR2D, POLR2E, POLR2G, PPIA, PPP2R3C, PPP2R5A, PPP2R5E, PRKAB2, PRKAG2, PRPF40A, PSG9, PTGER2, PUF60, R3HDM4, RAB3D, RABIF,
RANBP17, RBBP7, RBM48, REN, RFC2, RFC3, RHO, RIF1, RINT1, RNASEH1, RNASEH2B, RNF2, RNPEPL1, RPIA, RPL23A, RPL30, RPL32, RPL41, RPL7A, RPLP0, RPN2, RPP30, RPS10, RPS13, RPS18,
RPS2, RPS24, RPS3, RPS4X, SART3, SBNO1, SCAF11, SCAMP1, SDAD1, SECISBP2, SEMA6D, SFT2D2, SKIC2, SLC22A5, SLC37A4, SLC39A9, SMARCD1, SMPD1, SNRPC, SNTB1, SOCS3, SON, SPAG1, SPG21, SPP1,
SPRY4, SRD5A3, ST8SIA5, STAG1, STK25, STRA13, STRADA, SUCLG2, SUPT6H, SUV39H1, SUZ12, TAAR5, TAF1, TCF25, TCP11, TEDAR, TEDC2, TIMELESS, TIMM8A, TIMM9, TMED10, TMEM214, TMEM238L, TMEM268, TMEM50A,
TMEM97, TMF1, TMPO, TNFRSF10C, TOR1AIP1, TP53, TRAPPC12, TRAPPC14, TRPM2, TSC22D2, TSPOAP1, TTC31, TTI1, URB2, VAV1, VWA8, WDR77, WWC2, YLPM1, ZHX3, ZNF142, ZNF226, ZNF280B, ZNF3, ZNF667
